# CPC016 MCF7 24H-nnc 55-0396 dihydrochloride-10.0

Organism: Homo sapiens
Source: Enrichr library LINCS L1000 Chem Pert
Set type: genes differentially expressed after treatment with a drug or compound
Resource: https://clue.io/

Up-regulated or higher (162):
AASS ACP1 ACP2 ACTG1 ADAMTS7 ADCYAP1 ADH5 AGGF1 AGO2 AKR1C2 ALDH1L1 AMACR AMDHD2 APEH APOE AQP1 ARHGAP33 ARHGAP35 ARHGEF3 ARID5B ASMTL ASRGL1 ATP11B BAP1 BATF
BCKDK BCL10 BHLHE40 C11orf71 C5 CACNA1D CACNG4 CACNG5 CALU CAPG CAPRIN1 CARMIL1 CASP1 CBLL1 CCDC144A CCL25 CCR9 CD40 CD44 CDC45 CDHR1 CDKN2D CEP104 CEP76 CFH
CHN2 CHRM3 CNTN1 COL1A1 COLGALT2 COPS7B COQ8A COQ8B COX16 CPD CRCP CREBL2 CRHR2 CRTAC1 CRTAP CSF3R CSTF2T CXCR3 CYP2J2 CZIB DAG1 DDX31 DKFZP434A062 DNAJC24 DNMT3L
DPM2 DSG2 EDEM3 EEF1E1 EI24 ELAVL1 EN1 ENDOU ENSA EPN2 EPOR ERLIN1 ESR1 ETV2 EZH1 FAAP100 FAM13B FERRY3 FOSL2 FOXC2 FOXE1 FOXF1 FOXRED2 FSCN1 FZD2
GABRB3 GAR1 GCFC2 GDI2 GK2 GLRX GREM2 GUF1 HDAC5 HEMK1 HIGD2A HLA-C HLF HNF4G HNRNPH2 HOMER2 HSD17B11 IGSF9B INVS ITGA2B JPT2 KAT6B LILRB3 MAP3K7 MPIG6B
MVB12B NABP1 NOX4 NPTN NR0B2 OSGIN1 PAN2 PAX4 PKP3 PLCE1 PLS1 PNLIPRP2 PNP POLE2 PRKAG2 PTK2B PUDP PWP1 REG1CP RNF34 SLC29A1 SMC1A SMYD3 SYK TBC1D1
TKFC TLCD3A TMEM39B TRIM13 TRIM2 TRMO UBQLN2 UCP3 UNC93B1 USP14 VWA7 YJU2

Down-regulated or lower (132):
GNAS RAB31 SLC35F2 AFM ST3GAL5 LBR BTBD7 ERN1 PTMA CADM3 CAPN9 ID2 TMA16 FGF2 PAK6 DLX4 GABPB1 REEP4 DBN1 AMD1 TGFBR2 CMA1 CDHR5 FASN ATXN7L1
HADHB COPB2 ZMYM2 BCL6 DEGS1 CD46 ARHGAP25 PTPRC PLXND1 LINC01565 STAT5B ADRB2 DUSP4 FLJ11292 AARS1 FGFR3 SACK1E CLUL1 CANT1 DTX3 CMPK1 GAS7 NALF2 TOR1A ESRRA
ZSCAN2 IKBKB H3-3B FKBP1A BCL7A CASK CACNG1 ADCY1 DHRS7B AXIN1 ZNF451 CACNG2 DLK2 TRMO TJP1 SRC CCNC MAPKAPK5 FCMR GFI1B CLSTN1 BABAM2 RETREG1 CPNE3 GTF2A1
DYNLL1 PIN1 FCGRT KIFBP CALR TIMM9 COLEC11 AFF1 DNAJA2 ATP6V1D ADAM3A GPX7 DDX19A EML3 TEDC2 IARS2 ARL1 CDH18 CDC16 ANXA3 HLA-DMA CASQ2 CCDC92 GPRC5B APP
DSP EED ARMC8 GML ALAD CYP1A1 DCAKD CDC25A MACF1 FLAD1 ZDHHC6 FYN GUCY1A2 DNAJC1 HSD17B12 NIBAN1 CLTCL1 CNOT4 DPY19L2P2 OXCT1 UBE2L6 ACTR5 PIGB C19orf53 AMH
MAP4K4 CAPN3 CNGB1 JMJD6 TIMM17B CCT5 CETN3
